Organism: Rattus norvegicus
Source: Enrichr library DrugMatrix
Set type: genes differentially expressed in rat or human cells and tissues after a compound
Resource: https://ntp.niehs.nih.gov/drugmatrix/

Up-regulated or higher (286):
Abcb11, Abcc3, Acaa1b, Acaa2, Acadl, Acadvl, Acat1, Acp2, Acsl3, Adhfe1, Adora1, Adtrp, Auh, Akr1a1, Akr7a3, Alas1, Aldh3a2, Ap2m1, Apoa1, Arf4, Armcx3, Asgr2, Asic3, Atg16l1, Atp5f1a,
Atp5f1c, Atp5mc1, Atp5pb, Atp6v1c1, Atp6v1f, Bcap31, Bex3, Bkgd, Bnip3l, Bola1, Bsg, C17h6orf62-ps1, Ccdc126, Ccl6, Cd14, Cd74, Cdh17, Chmp5, Chordc1, Churc1, Cib1, Cidea, Clu, Copb2, Cops9,
Cox19, Cpn1, Cpq, Cpt1a, Crym, Cstb, Ctsl, Cxcl9, Cyb5a, Cycs, Cyp1a1, Cyp1a2, Cyp2c22, Cyp2c6, Cyp3a18, Cyp3a23-3a1, Cyp51, Cyp7a1, Ddc, Ddx27, Decr1, Depp1, Diaph1, Dnmt1, Dnpep,
Dram2, Ebpl, Eif2s1, Enc1, Ephx1, Esd, Etf1, Fabp1, Fabp7, Fads1, Fahd2a, Fasn, Fbxw5, Fkbp11, Furin, Gabarap, Gadd45a, Gamt, Gars1, Gc, Gk, Glmp, Glyatl2, Gmppa, Gpnmb,
Grk5, Grpel1, Gsr, Gsta2, Gstm1, Gstt3, Guk1, Haao, Hadh, Havcr1, Hcfc1r1, Hmg20b, Hmgb1, Hmgcs1, Hmgn1, Hmgn3, Hprt1, Hspb8, Hspe1, Icam1, Idi1, Ifngr1, Igfbp2, Insig2, Irf7,
Itih3, Lamtor2, Lamtor4, Ldhal1, Lgals3bp, LOC100910973, Mal2, Manba, Manf, Mgmt, Mgst1, Micos10, Mif, Mrpl17, Mrpl41, Mrpl53, Mrps11, Mrps16, Mrps33, Msmo1, Mtx2, Mvk, Myd88, Nae1, Ncoa1,
Ndufa5, Ndufaf8, Ndufb5, Nedd8, Ninj1, Nme2, Nmt1, Notch2, Nptxr, Nrep, Nupr1, Oas1k, Orm1, Osbpl9, Pabir1, Pacc1, Park7, Pcbp1, Pck1, Pdia3, Pfdn1, Pgrmc1, Plac8, Plau, Pmpca,
Pmvk, Pold4, Ppcs, Prdx1, Prelid1, Prp2, Psma1, Psma2, Psma4, Psma5, Psma6, Psmb3, Psmb7, Psmc1, Psmc2, Psmc4, Psmd13, Psme1, Psme2, Pyroxd2, Rab11a, Rab29, Rab5if, Ran, Rbbp7,
Rbis, Rbm8a, Rbp1, Rdh10, Rexo4, RGD1309362, RGD1564906, Rnf7, Rpl23, Rpl6, Rps10, Rps11, Rps19, Rps20, Rps6, Rps8, Rpsa, RT1-Da, Sar1b, Sarnp, Sc5d, Sdf4, Selenof, Sephs2, Serp1,
Shmt2, Slc22a1, Slc25a20, Slc25a33, Slc39a4, Snrpel1, Snw1, Snx3, Sod1, Sod2, Spcs3, Spp2, Ssr2, Stbd1, Stmn1, Sub1, Tacr1, Tagln2, Tbca, Tfrc, Timm13, Timm21, Timm23, Tm9sf1, Tm9sf2,
Tmed10, Tmed9, Tmem14c, Tmem150a, Tmem205, Tmem256, Tmem97, Tmt1a, Tmub1, Tprg1l, Tram1, Tsku, Ttc1, Ttn, Tuba1b, Tubb4b, Txn1, Tyrobp, Ube2l6, Ubl3, Ubl4a, Ubqln1, Ugdh, UGT1A6, Ugt2b15,
Uqcrh, Use1, Usp14, Usp5, Vdac3, Vmp1, Vps35l, Vrk3, Xpo1, Yipf1, Ywhah

Down-regulated or lower (314):
Abca8a Abcc6 Abi1 Acad8 Acly Acsl1 Acsl4 Acy1 Adam10 Adh1c Adipor2 Adora3 Agrn Agxt2 Ahcy Akap4 Akr1c14 Akr1d1 Alb Alcam Amacr Ang Angel2 Anp32a Apcs
Apoa2 Apoa5 Apoc1 Apoe Arf5 As3mt Aspg Atf3 Atp2b1 Atp5mc2 Atp5po Avpr1a Azgp1 Baat Bag3 Bckdhb Bri3 Btbd2 Btg2 C1qa C3 C4bpa C4bpb C9 Ca3
Ca5a Cavin3 Ccdc80 Cd302 Cdc50a Cdip1 Cdo1 Cebpa CES5 Cfi Cideb Cisd1 Clp1 Cnot8 Col4a1 Comt Copz1 Coq7 Cox5a Cp Cpb2 Cpne3 Crat Crb3 Crot
Cth Ctsc Cxcl1 Cxcl12 Cxxc5 Cyp2a2 Cyp2c11 Cyp2e1 Cyp4f6 Dars1 Ddhd1 Ddx6 Dgat2 Dmgdh Dpyd Dpys Ebp Echs1 Eci3 Eef1b2 Eef2 Egfr Ehhadh Enpep Ephx2
F5 Fads2 Fah Fbp1 Fetub Fgb Fmo1 Fmo3 Fmo5 Fos Fth1 G0s2 G6pc1 Gbe1 Gchfr Gck Gckr Gda Gdf15 Gjb1 Gldc Glod5 Glul Gne Gnmt
Gnpnat1 Golga7 Grhpr Gsap Gsta3 Gstp1 Hacd2 Hacl1 Hal Hao2 Hdac1 Helz2 Hmga2 Hnrnpm Hp Hrg Hsd17b2 Hsd17b6 HSD3B Hspa5 Hspa8 Ibsp Icam2 Ier2 Il33
Immt Inhbe Irf2bpl Jpt2 Jun Kcna2 Khk Klf6 Klf9 Klkb1 Kmo Kynu Lamp2 Lcat Ldha Lipc Lman1 LOC685548 Lrp6 Lrrc42 Luc7l2 Macrod1 Mcee Med1 Mrpl30
Mrps5 Mrps7 Msl2 Mst1 Mtarc2 Ndufb10 Ndufb11 Ndufb8 Ndufs7 Nfib Nipsnap1 Nipsnap3a Nit2 Nlgn2 Nr0b2 Nr1h4 Nsdhl Nsmaf Ntmt1 Nudt4 Oaf Otc Pah Papss2 Pcsk7
Pdia4 Pdk4 Pecr Pgam1 Pgap2 Pgap6 Phb2 Pigr Pitpnb Pkdcc Pklr Plaat3 Plg Plk2 Plpp3 Pon1 Popdc2 Ppa1 Ppif Ppp1r3c Prlr Prodh1 Prodh2 Psmd2 Psmg1
Pts Rarres2 Rbm48 Rcbtb2 Rcl1 Rdh7 Retsat RGD1561181 RGD1565157 RGD1565889 Rhog Rida Rnase4 Rnf103 Rnh1 Rpl10 Rpl12 Rpl29 Rpl32 Rpl39 Rps17 Rps3a Rtcb Samm50 Sat2
Sdc2 Sds Sec11a Secisbp2l Selenbp1 Selenop Serpina10 Serpina11 Serpina3c Serpina3m Serpina3n Serpind1 Serping1 Sert1 Sft2d2 Sgta Shfl Sigmar1 Skic8 Slc10a1 Slc25a25 Slc25a3 Slc25a30 Slc25a45 Slc27a2
Slc2a2 Slc37a4 Slc39a8 Slc40a1 Slco2b1 Smim14 Smpd1 Sparc Srd5a1 Stac3 Steap3 Stt3b SULT1C1 Sult1e1 Sult2a1 Tdrd7 Thnsl2 Tm4sf4 Tmed7 Tnfrsf9 Tpcn1 Trim28 Tsc22d1 Tspan12 Tst
Ugp2 Unc5a Unc93b1 Upb1 Vegfa Vkorc1 Vtn Wbp1l Zbtb7a Zeb1 Zfp36 Zfp36l1 Zfp513 Znrf1

Gene list: Clotrimazole-178 mg/kg in Corn Oil-Rat-Liver-3d
